Organism: Homo sapiens
Source: CM4AI KOLF21J CRISPRi Gene Perturbation Atlas, Harmonizome

Up-regulated genes (232):
AAGAB, AANAT, ABCC12, ABCG4, ACOX2, ADAM2, ADAM7, ADCY3, ADGRG1, AK1, ALDH3A1, AMDHD2, ANXA13, APLNR, AQP1, AQP9, ARHGEF3, ASIC4, ATP1A1, AZGP1, BDKRB2, C13orf46, C1orf232, C1QA, C1QTNF8,
C3orf52, CARNS1, CD200, CD226, CD28, CD70, CD79A, CDCP2, CDK5R2, CEACAM16, CFAP276, CFP, CLCNKB, CLDN34, CLEC5A, CLEC9A, CLIC3, COG5, COLEC10, CRYBB3, CXCL16, CYP2A6, CYSLTR1, DAND5, DAZAP2,
DCXR, DDI1, DHRS9, DHX16, DPEP2NB, DRC1, DRP2, DUOX2, EBPL, ECM1, EGR2, ENTPD2, EXOC3L1, FAM180B, FASTKD4, FBP1, FBXO39, FBXO40, FBXO47, FCN3, FLG2, FOXA2, FOXK1, GATA3, GATA5,
GCSAM, GFI1B, GFRA1, GLIPR1L2, GNRHR, GOLGA6A, GOLGA6L26, GOLGA8M, GPAT2, GPN3, GPR143, GPR50, GRAP2, GYPC, H3-5, HAL, HAMP, HBM, HIC1, HKDC1, HM13, HNRNPAB, HSD3B2, HTD2, HTR1B,
HTR3B, IFIT1B, IFITM5, IL17D, IL2RG, IP6K3, IQSEC1, ITGA8, KCNJ3, KCNV1, KIF4B, KLHL34, KRT23, KRTAP4-1, LACTBL1, LBX2, LHX2, LRRC32, LRRC74A, LY6G6C, MAD1L1, MAGED4, MEIOSIN, MFAP5, MISP,
MON1A, MORN5, MROH2A, MRPS14, MSX2, MYH2, MYLK4, MZF1, NAP1L5, NAPSA, NATD1, NCAPD3, NCF1, NDUFS8, NEU4, NHLRC3, NIBAN2, NKX2-5, NPY2R, NR1H4, NR2E1, NR2F2, NR5A1, NRXN1, OC90,
ODAPH, OR10G3, OR2A5, OTOR, P2RY13, PABPC1L2B, PAM, PARD6G, PATE4, PCDHA2, PCDHAC2, PDC, PLET1, PLN, PMCH, POLR1G, POTEF, PRDM16, PROSER3, PRR23A, PSMD2, PTGFR, PTPN20, PXT1, RASSF10,
REL, RHEX, RHOXF2, RIBC2, RPSA, SAMD7, SCGB1A1, SERPINB12, SERPINB2, SERPINB4, SHD, SHISA6, SIAH3, SIGLEC1, SIGLEC9, SIM2, SLC25A27, SLC30A2, SLC38A8, SLC39A12, SLC51B, SLITRK1, SPATA1, SPATA31G1, SPICE1,
STING1, STMND1, STX12, TAF7L, TAFA3, TBC1D3I, TCF23, TDO2, TEKT2, TIMM17B, TMA7B, TMED1, TMEM237, TMEM80, TNFRSF9, TPBGL, TPRX1, TRPM5, TSPAN8, TTC9B, TYR, UBA7, UNC45B, UNC93A, VAV1,
WFDC13, WNT3A, ZBED6, ZBTB16, ZBTB9, ZC3H11C, ZC4H2

Silenced gene: H4C3
